Organism: Homo sapiens
Source: Enrichr library L1000 Kinase and GPCR Perturbations
Set type: genes differentially expressed after knockdown, knockout, mutation or overexpression of the named gene
Resource: https://clue.io/

Up-regulated or higher (300):
AACS, ABCB8, ADAM18, ADGRE1, ADTRP, AGGF1, AKAP17A, AMHR2, ANAPC5, ANGPT4, AP4M1, APOL2, ASCL1, ASCL3, ASIC4, ASPSCR1, BAIAP2L2, BCL2, BDKRB1, BRAF, BRD2, BSPRY, BZW2, CAAP1, CACFD1,
CACNG5, CARTPT, CAV3, CBX3, CCDC181, CD5, CELF1, CEND1, CEP152, CETN3, CFAP70, CGGBP1, CHAD, CHEK1, CHRM4, CHRNA3, CHRNB2, CHRNE, CIC, CLP1, CNGB3, CNOT4, CNTRL, COL4A3, COQ8A,
CUL7, CXCR3, CYB5R2, CYP2B6, CYP51A1, DAG1, DAPK2, DDB1, DDR1-DT, DHCR7, DHX32, DHX34, DHX9, DKK2, DLST, DNAH3, DOCK2, DOK2, DRD2, DSTNP2, DTX2, DUS2, DUX4L8, EBF2, EDA2R,
EDIL3, EFNA3, EIF4A2, ELAC1, ELF2, ENDOG, ENPP1, ENTREP2, ERBB3, ERN2, ESRRA, EXO5, EXT1, EXTL1, FAABTP, FAM120C, FAM182B, FAM215A, FANCL, FBXO2, FBXO42, FUT2, FUZ, G3BP1, GATB,
GIPR, GLA, GOLGA1, GOLGB1, GPATCH1, GPT, GSTCD, GTPBP3, HADHB, HCFC1, HGC6.3, HIF1AN, HIPK3, HLA-DRB4, HMGCL, HNF1A, HOOK2, HOXA7, IFNA21, IFNA6, IL21, ING4, INSL3, INSL6, IPO7,
IPO8, IQCB1, KCNAB2, KCNB2, KCNK5, KHNYN, KIAA1654, KIF16B, KIF1A, KLHL18, KLHL24, KPNA1, KRT35, KRTAP1-1, LGI2, LIFR, LILRB3, LOC100129648, LOC100507424, LOC440792, LOC80054, LYRM1, MAFB, MAGOH, MAGT1,
MAPK8, MATN1, MATR3, MCRS1, MED7, MS4A4A, MTF1, MTMR10, MUC1, MXD4, MYOZ2, N4BP2L2-IT2, NBR2, NCOR2, NEUROD4, NFKBIB, NFRKB, NPR3, NPTX2, NR1H2, NR4A1, NTF3, NUP205, NUP88, ODAD2,
ODZ3, OPHN1, OR1G1, OXT, PABPC4, PADI1, PAK1, PCDHA3, PDE11A, PDPR, PEF1, PEG3, PGLYRP4, PHLDB1, PIGN, PIK3C3, PIK3R3, PKD2L2, PKN2, PLCB2, PMS2P3, PMS2P4, PNPLA2, PNPLA3, POLG,
PPP1R9A, PPP2R1A, PPP2R5B, PRB1, PRDM16, PRPS1L1, PSMB2, QTGAL, QTMAN, RAB1B, RAB2A, RAB3GAP1, RAD51C, RALBP1, RARB, RASAL2, RAX, RBBP9, RBM17, REPS1, RGS7, RPL38, RPS2P45, RPS5, RRS1,
RSRC2, RUNX2, SAR1B, SCARB1, SCN10A, SEC22A, SEPHS1, SERPINA10, SERPINB8, SH3PXD2A, SIGMAR1, SIRT3, SIX2, SLC25A16, SLC26A1, SLC39A9, SMAD6, SMIM14, SMOX, SNCAIP, SNX15, SPAG11A, SPATA2, SPEN, SQLE,
ST14, STAP2, STAT5A, STK11, SYNJ2, TAF2, TAF7L, TAF9B, TAFAZZIN, TANC2, TBX6, TIMP2, TK2, TMEM121, TMEM160, TMEM165, TMPRSS11D, TMPRSS6, TNKS, TNP1, TPX2, TSKS, TSSC4, TTBK2, TTC12,
TTLL5, TUBA3C, TUBB, UBAP1, UBE2D3, ULBP1, UMPS, USP2, VIPAS39, VWA7, WDR59, YEATS4, ZC3H7B, ZCCHC4, ZFHX2, ZFP36L2, ZNF14, ZNF205, ZNF287, ZNF492, ZNF493, ZNF518A, ZNF529, ZNF586, ZNF592

Down-regulated or lower (300):
A4GNT, ABCD2, ABHD8, ADAM10, ADAM22, ADGRV1, AMPD2, ANKRD27, ANKRD34C, ANPEP, AOC2, AP2S1, ARL15, ASCL2, ASMT, ATP6V0A4, ATXN3L, AVL9, B9D1, BCL7A, BMP15, BTAF1, BTC, BZW1, C10orf88,
CACNA1D, CACNA2D1, CADPS, CALY, CAMK4, CASKIN2, CCL24, CCSER2, CD3G, CD96, CDCA3, CDH8, CDKL5, CEACAM3, CFAP46, CHRNB3, CHUK, CLDN14, CLDN17, CMA1, CNKSR1, COQ7, COQ8B, CRTAM, CRYGB,
DCAF16, DHX58, DLG4, DLL3, DNAJC6, DNASE1L2, DRC11, DRD3, DZIP3, EDA, EFCAB6, ELOA2, ELOVL1, ELOVL2, EPHA5, EPHA7, ETF1, EVPL, EYA3, FAM131A, FBXL8, FCGR1A, FDPS, FGF22, FGF3,
FKBP6, FNDC8, FOXD3, FOXE3, GABRA6, GABRR1, GAD2, GADD45A, GAMT, GCLM, GFER, GGTLC2, GLUD1, GNG12, GNGT1, GP6, GPATCH4, GREM1, GRIN2D, GRK1, GRM1, GSC2, GTSE1, GUCA1A, H1-1,
H2AC13, H2AC6, H2AP, H2BC3, H3C7, H4C1, H4C7, HAPLN1, HCRT, HCRTR1, HGD, HIF3A, HLA-E, HMGA1, HMGB1, HR44, HTR1D, IFNA14, IFNA5, IFNA8, IGFBP7, IGHV5-78, IKZF4, IL2, IL36RN,
INVS, ITGA8, ITGB3, ITK, JAK3, JCHAIN, JPH3, KAT8, KCNA3, KCNH1, KCNH6, KCNIP2, KCNJ4, KCNV1, KHDRBS2, KISS1, KLHL35, KLHL4, KPNA3, KRT23, KRT37, KRTAP1-3, KRTAP2-4, KRTAP9-9, LAX1,
LCOR, LIM2, LOC100131298, LOC100131825, LOC1720, LORICRIN, LPAL2, LPCAT4, LRCH3, LRP1B, LYN, MAP2K5, MBOAT7, MBP, MCM10, MED21, MEG3, MFAP5, MGC13053, MIR622, MISP, MKRN7P, MLLT1, MLNR, MMP26,
MNX1, MPL, MPP1, MRPL28, MS4A2, MSH4, MT1G, MT1X, MT3, MTA1, MTMR7, MTMR8, MUSK, NCKAP1, NDUFAF7, NHEJ1, NOX5, NPAP1, NPHP1, OLFM1, OLIG2, OR2B6, OR2F1, OR2F2, OR2J2,
OSBPL2, OTULINL, PAFAH1B2, PAPOLB, PARD6B, PBOV1, PCDH11X, PCGF1, PDC, PDE12, PDXK, PGK2, PHLDA2, PHTF1, PIK3C2G, PIN1P1, PLXNB3, POLR1G, POSTN, POU4F3, POU6F1, PPP2CB, PRKCE, PRMT8, PTPN1,
PVR, RAPGEFL1, RBMY2FP, REX1BD, RFPL1, RGR, RNF123, RNF17, RNF216, RNPEPL1, RPS6, RPUSD2, RS1, RXFP3, SBF1, SCNN1D, SECISBP2, SH2D3C, SHANK2, SIRT4, SKP2, SLC16A6, SLC22A17, SLC25A42, SLC4A10,
SLC8A1, SLC9A2, SMARCD3, SMG7-AS1, SMIM2, SMIM7, SOX14, SSR1, ST8SIA5, STAB2, SURF2, SUZ12, SYCE1L, TACR1, TAGLN3, TAOK2, TAS2R10, TEKT2, TIGD6, TIMM50, TMC7, TOMM20, TRAC, TRAV8-3, TRIM14,
TRPC6, TSPAN4, TYMS, TYW2, UGT2B4, URB1, VENTXP1, VPREB1, VPS13C, VPS26C, VWA8, WDR76, WSCD1, YARS2, ZBP1, ZBTB6, ZIC4, ZNF141, ZNF3, ZNF407, ZNF41, ZNF471, ZNF549, ZNF609, ZYX

Gene list: FZD3 knockdown 96h HA1E
